Striatum RNA M25 Module (Orange) PMID26900923
Mus musculus, Enrichr library HDSigDB Mouse 2021

Study: PMID:26900923
Set type: gene signatures collected for Huntington's disease research
Resource: https://www.hdinhd.org/

Genes (119):
Casq2, Pdp1, Usp16, Drosha, Adra2b, Ergic1, Reep1, Abcc8, Wbp4, Rgs7, Mical2, Rtn4, Tspan12, Sema7a, Ddx24, Lrrk1, Rmnd5a, Eef1a2, Rhoq, Adora1, Flywch1, Raver2, Slc25a37, Plxdc1, Hspa4,
Osbpl3, Cd164l2, Gpr137c, Vmp1, Tex2, Tiam1, Tbk1, Lrtm2, Cd93, Ankrd50, Prickle1, Rcsd1, Icmt, Cacng2, Elmo1, Fam219a, Shank3, Slc11a2, Pacsin1, Thbd, Lrrn2, Mia2, Gabra4, Wnt4, Npc1l1,
Dym, Chst11, Slc7a8, Clvs1, Kcns1, Lrrtm1, Lrrc20, Rgs8, Septin3, Cntn4, Stau2, Plch2, Slc1a1, Tpd52l1, Picalm, Rnf157, Srgap1, Btbd8, Ift57, Grm4, Atp2a2, Ubqln1, Tbc1d4, Pcbp3, Krt222,
Cdc42ep4, Ttc19, Grm1, Grin2c, Pim1, Ntm, Rreb1, Amigo2, Fam53b, Ghitm, Dagla, Hlf, Wwc1, Pphln1, Osbpl2, Jak3, Tmem164, Syt11, Rasip1, Rab6b, Lrrfip2, Tead1, Rtn4rl1, Cldn12, Hpn,
Rac3, Lynx1, Szrd1, Inpp5j, Gdpd5, Elmo2, Inpp5a, Smarcc2, Scrn3, Ryk, Slc38a3, Galnt17, Rassf3, Eml1, Setd3, Prpf19, Prom2, Nfe2l1, Grk5
